Gene set: CPC017 ASC 24H-piplartine-10.0
Species: Homo sapiens
Database: Enrichr library LINCS L1000 Chem Pert
Set type: genes differentially expressed after treatment with a drug or compound
Resource: https://clue.io/

Up-regulated or higher (102):
ATG12 P4HTM CFH NFE2L2 RFC2 GUCA1A APOO ARID4B HIGD2A APOC1 ZZZ3 ASIC2 DLEU2 MARS1 KLHL26 DDX4 BAP1 CHI3L1 DBI CCND2 LSM14A ELAC2 ITCH DTNA FOXC2
ODR4 NRL KLF9 EI24 UBE2C ARID1A EED RAD50 E2F2 CCND1 PMEPA1 GLUD1 HADHA ANKRD17 AKAP8L AKR1B1 IGHM PPP6R1 PTK2B UBQLN2 APEH IQGAP1 KCNN4 KXD1 CHMP6
BCL7C HCG4B CARD9 VARS1 ELF5 FNBP1 DSN1 CALM3 FBXO9 NOSIP DYNC1LI1 DERA HSPH1 ITGB1 ARPC2 DDX28 SLC19A4P NREP BAG4 PLPBP ZKSCAN5 GYG2 MELK ALDOB TIMP2
BSPRY TWF2 WASHC3 TAF1A MAP3K4 HIGD1B DNAI2 CEP104 AURKA SMC1A DPM2 ZNF586 AQP1 ARHGEF6 CLEC16A HTATSF1 ZZEF1 IRS4 CTBP1 CBX3 PHGDH HAVCR1 P4HA2 NUSAP1 CNMD
HFE DHPS

Down-regulated or lower (100):
PAK4, BOP1, ENOX1, CACYBP, RPA1, ZMYM2, CAPRIN2, ALG12, RACK1, HAUS7, RPS6KA1, COL2A1, B2M, NOTCH1, NRTN, LRRC41, NOL7, MFSD1, PIK3C2B, CDH2, ERG, WSB1, CD300A, CMAHP, EPRS1,
EIF5A, CDKL3, GPX1, ELAVL4, FAM120A, DEK, C14orf93, DUSP22, WIPI1, CIZ1, CR2, BCAP29, IFI44L, EYA2, BHLHE40, CALM3, DNAH3, FXR1, TEFM, NTRK2, LHCGR, NFIB, APOA1, AP2B1, CHRNG,
ZWILCH, CHST7, ARTN, CLEC5A, PRKAR1B, CUL4B, ALDH6A1, BCL6, CCDC91, DLEC1, CNOT3, NAV2, CCL18, CD40, HBB, ASAP3, CLTA, GNAO1, DHX35, ADI1, BAD, CFP, CYP2W1, C2CD2, CPNE6,
DSG2, CHAD, EGFL7, BBS10, CDC20, IFNGR1, KDSR, CLEC7A, CHN1, KHSRP, ATF5, APC2, ARMH3, IHH, ACO2, NPHP4, ZNF821, CNOT8, BTF3, BCLAF1, EVA1B, IARS2, ARHGAP33, ANXA2P3, CALCB
